Set: BB-69-WN73_0.1uM
Species: Homo sapiens
Database: Harmonizome dataset NIBR DRUG-seq U2OS MoA Box Gene Expression Profiles
Description: Dose=0.1uM, [(3R)-1-[2-(1,2-oxazol-3-ylamino)-2-oxoethyl]-1-azoniabicyclo[2.2.2]octan-3-yl] 2-hydroxy-2,2-diphenylacetate, Muscarinic M3 Antagonists;Muscarinic M1 Antagonists;Muscarinic M2 Antagonists targeting CHRM3 (Novartis, 24748257)
Link: https://pubchem.ncbi.nlm.nih.gov/compound/24748257
Set type: drug perturbation
Association: gene-drug perturbation associations by differential expression of gene following drug perturbation
Measurement: gene expression by RNA-seq

Increased expression (11):
KRT81, PGLYRP2, LSM7, LMNA, TRMT112, TSPO, GPS1, CLTA, RHOG, DDTL, TAGLN
